Organism: Homo sapiens
Source: Enrichr library LINCS L1000 Chem Pert
Set type: genes differentially expressed after treatment with a drug or compound
Resource: https://clue.io/

Up-regulated or higher (15):
- ANGPT2 (angiopoietin 2)
- ASB4 (ankyrin repeat and SOCS box containing 4)
- CD58 (CD58 molecule)
- CDK13 (cyclin dependent kinase 13)
- COPZ1 (coat protein complex I subunit zeta 1)
- CRB1 (crumbs cell polarity complex component 1)
- DDR2 (discoidin domain receptor tyrosine kinase 2)
- GABRP (gamma-aminobutyric acid type A receptor subunit pi)
- HSPA13 (heat shock protein family A (Hsp70) member 13)
- IFNGR1 (interferon gamma receptor 1)
- ITCH (itchy E3 ubiquitin protein ligase)
- KCNJ12 (potassium inwardly rectifying channel subfamily J member 12)
- KCNK7 (potassium two pore domain channel subfamily K member 7)
- LHCGR (luteinizing hormone/choriogonadotropin receptor)
- OR2W1 (olfactory receptor family 2 subfamily W member 1)

Down-regulated or lower (21):
- ACO2 (aconitase 2)
- ADCK2 (aarF domain containing kinase 2)
- ALG8 (ALG8 alpha-1,3-glucosyltransferase)
- BRD3OS (BRD3 opposite strand)
- COL4A3 (collagen type IV alpha 3 chain)
- CYP4A11 (cytochrome P450 family 4 subfamily A member 11)
- DTX2 (deltex E3 ubiquitin ligase 2)
- GNRHR (gonadotropin releasing hormone receptor)
- HMOX1 (heme oxygenase 1)
- KLHL26 (kelch like family member 26)
- LHX1 (LIM homeobox 1)
- LSM14A (LSM14A mRNA processing body assembly factor)
- MELK (maternal embryonic leucine zipper kinase)
- MFNG (MFNG O-fucosylpeptide 3-beta-N-acetylglucosaminyltransferase)
- MTCL1 (microtubule crosslinking factor 1)
- NALF2 (NALCN channel auxiliary factor 2)
- NFIB (nuclear factor I B)
- NOX4 (NADPH oxidase 4)
- RAB11B (RAB11B, member RAS oncogene family)
- RASA1 (RAS p21 protein activator 1)
- TAF4 (TATA-box binding protein associated factor 4)

Set: CPC008 A375 6H-bjm-af-64 brd-k14324645-10.0
